Organism: Mus musculus
Source: Enrichr library HDSigDB Mouse 2021
Set type: gene signatures collected for Huntington's disease research
Resource: https://www.hdinhd.org/

Genes (19):
- Inppl1 (inositol polyphosphate phosphatase-like 1)
- Ddx3y (DEAD box helicase 3, Y-linked)
- Mtif2 (mitochondrial translational initiation factor 2)
- Znfx1 (zinc finger, NFX1-type containing 1)
- Fga (fibrinogen alpha chain)
- Ppm1l (protein phosphatase 1 (formerly 2C)-like)
- Vcl (vinculin)
- Gc (vitamin D binding protein)
- Fgb (fibrinogen beta chain)
- Ptprd (protein tyrosine phosphatase receptor type D)
- Apoa4 (apolipoprotein A-IV)
- Hspa1a (heat shock protein family A (Hsp70) member 1A)
- Stip1 (stress-induced phosphoprotein 1)
- Fgg (fibrinogen gamma chain)
- Dok4 (docking protein 4)
- Hpx (hemopexin)
- Gmpr (guanosine monophosphate reductase)
- Apoa1 (apolipoprotein A-I)
- Nfu1 (NFU1 iron-sulfur cluster scaffold)

Gene set: Striatum Protein Module pM28 (Skyblue) PMID26900923
Study: PMID:26900923
